Compound: oligomycin
Species: Homo sapiens
Database: DSigDB
Evidence: expression signature from Connectivity Map microarrays

Up in MCF7 cells (3):
- DDIT4 (DNA damage inducible transcript 4)
- PMAIP1 (phorbol-12-myristate-13-acetate-induced protein 1)
- SLC7A11 (solute carrier family 7 member 11)
